Gene set: WDR5
Species: Homo sapiens
Database: Harmonizome dataset CM4AI KOLF21J CRISPRi Gene Perturbation Atlas
Description: WD repeat domain 5. This gene encodes a member of the WD repeat protein family. WD repeats are minimally conserved regions of approximately 40 amino acids typically bracketed by gly-his and trp-asp (GH-WD), which may facilitate formation of heterotrimeric or multiprotein complexes. Members of this family are involved in a variety of cellular processes, including cell cycle progression, signal transduction, apoptosis, and gene regulation. This protein contains 7 WD repeats. Alternatively spliced transcript variants encoding the same protein have been identified. [provided by RefSeq, Jul 2008] (NCBI Entrez Gene Database, 11091)
Set type: gene perturbation
Association: gene-gene perturbation associations by differential expression of gene A following perturbation of gene B
Measurement: gene expression by RNA-seq

Increased expression (411):
ADAM23, TSTD1, LBP, PHKG2, GABRA2, MED16, ZNF713, TMLHE, MALRD1, MYCT1, VAMP3, METTL25, SFMBT2, C12orf76, TOR1B, ASCC2, BSN, TRPV1, PAIP2B, PPTC7, NOC3L, PQBP1, ERN1, CASP2, BLZF1,
MAP7D1, ARHGEF35, DMAP1, GPR156, ZNF468, IQCC, PAN2, FYRD1, IL17RA, CCDC142, GFOD2, CPT1A, DUSP11, ANKRD18A, LIX1L, RGP1, TTLL7, SPRY3, LHX1, PLA2G15, EZH1, MYO5C, EPHB1, SPAG1, SPON1,
SPTB, DGKB, ZNF566, PITX3, OTOG, IFI27, GRM5, DHRS4, DHRS3, ENG, C1orf174, MAN2C1, ZNF664-RFLNA, MMP23B, FAM185A, PRKAA2, TRUB1, CDKN1C, ADGRG2, PCGF1, CHL1, CMTR1, ZFYVE26, FBXL15, KISS1R,
GORAB, MTX3, MPI, MPZ, CLDN19, PHF11, AMPD3, SLX4, FAM78A, MRAP2, TAB1, ACP2, SNIP1, STXBP2, SYT12, ZNF23, PIK3CD, AGA, SLC35D1, PTGFRN, KLHL36, TMEM92, PEX1, WSCD1, SLC25A16,
GIN1, CNGA1, TKFC, TMEM38A, SRPX, VWCE, PM20D2, MCMDC2, PHTF2, CFAP52, ZNF688, ZNF689, ZNF460, PPM1N, FAH, RNF26, LENG1, APOLD1, CYP4V2, ZNF865, ZNF512B, SH2B3, ARL8A, ATXN7L3, VIPAS39,
RAB30, CINP, METRNL, RNH1, MFSD1, BNIP2, RACGAP1, RAB38, MN1, CCNL1, PON3, TMEM260, UGT1A8, SCGB3A2, NUP50, VEZT, HAVCR2, SLC5A6, CARD10, FMNL3, NDRG4, TIPARP, ZNF329, CRYM, ANGPT1,
SMPDL3B, ZDHHC19, SPSB2, ZMAT1, TMEM14A, NEXN, TNFRSF13C, ZNF19, CYB5R1, F3, DYSF, FRG1, ATP6V0E2, CTBS, SIAH2, ZNF425, P2RY14, SFR1, SHISA4, TMEM138, C19orf44, CRHR1, TMEFF2, ANKRD23, SORCS3,
DDX25, POLN, SLC45A4, CCDC92B, NFATC4, PVALEF, THAP1, KCNN1, KIAA2013, SARM1, SHISAL2A, LRMDA, PBK, KLF6, ZNF543, SDE2, H2BC3, HSPA1B, EVA1C, ENOX1, SLC6A16, C2orf92, CFAP92, CDH11, CREG2,
CDH18, FAM193B, FAM20A, CNTNAP1, KLRB1, SLC25A53, U2AF1L4, PCSK2, SKA3, CDC42EP4, BCL6, EXD3, RIPK2, NAT1, VCF2, MAGEH1, PECR, DDIT4, ETHE1, ADRA2A, SYT3, PDE11A, TZMP1, SLC71A1, ZNF384,
IGBP1, DRC2, NFKBIE, USP16, KLC3, TAPT1, LRRC7, SMIM11, AQP11, KBTBD8, NFKBID, TRABD2A, SSBP4, MLYCD, PLCD1, CKMT1A, INSYN1, CHIC1, RTL10, FANCE, ZNF599, PRR5L, CENPS, CLCNKB, AGBL3,
NCKAP5, OTOGL, MLKL, GRIK3, PPP1R3F, HLA-DMA, UTP25, STARD10, GXYLT2, ETS2, RAMAC, ZNF737, XYLT2, NCAPH, PORCN, SHBG, RIOK1, AHSP, CRELD1, ARL4D, ZNF774, P3H2, SMTN, OTX2, SLIT3,
ACAP1, AFG2B, RIPOR1, DNAH5, GRK2, SGIP1, KLHL21, MYG1, POLK, POLI, CHRDL1, DBT, STOX1, KLHL3, CLC, TRMT9B, H2AC13, BIN1, LRRC4B, VEGFD, RUBCNL, PIANP, TIPRL, PHLDA2, MPV17L2,
DYNC2I2, ULK3, GRB14, MYBBP1A, GP6, RARG, RGS10, DUSP23, ATPSCKMT, ACBD5, BICRA, ZNF671, CD177, ZKSCAN5, MAPK12, CPLANE1, ABCA12, LOC730098, ALG9, SLC7A7, KMT5A, FAAH2, FBXL3, SUFU, PLA2G4C,
SPATA33, RORB, GCLC, CTTNBP2, C12orf57, SLC33A2, PLEKHH1, INTS11, ALKBH3, TWNK, MACO1, RDH13, HPSE, SYNDIG1, KLHL22, MAPK4, PDGFA, FAM241B, RFLNB, RMP64, ALDH1B1, NID2, DPM3, ZMIZ1, EEIG2,
ZNF660-ZNF197, GAL3ST3, ITGA7, FZD2, ZC3H8, NECAP1, ABCC4, TUBA4A, HLCS, ASB1, STX12, SYNDIG1L, ZNF48, ZNF28, FBXO17, UNC5D, DIXDC1, SIN3B, ERCC3, ZNF81, LMCD1, PACS2, LSM7, WRN, RRP15,
YIF1A, LRRC8D, KMT5B, RAVER1, ZNF724, PDCD6, RTL8C, SLIT2, FILIP1L, PCNX2, PPP2R1A, CCDC138, ATP5MC2, SLC25A36, RPL28, ACO1, APOC1, PPT1, NSUN2, SOX13, PUDP, ZNF195, SCOC, ACAT1, STX18,
IMPA2, CRAMP1, NANS, TMEM192, NCBP1, SYNE4, ERLIN1, YLPM1, SEH1L, PITPNA, AIMP2

Decreased expression (257):
LMO4, PDHB, COQ3, LATS2, DSP, CEP78, HELZ, SNAPC1, IGF2BP3, ASCC3, DHX9, ZFP64, FNIP1, XPC, MRPS23, NSUN6, RNF168, MAGI3, RNF187, TGIF2, LAS1L, MIX23, COL2A1, EMC6, GATC,
TGS1, BLM, CDRT4, UROS, SCD, SMARCA5, RAB3B, ASIC2, DMTF1, NUP210, MTHFD2L, BNIP3L, KIF5B, TMX1, PLCB1, UBE2B, MRPS15, SLC16A9, AFP, SLC30A8, COA6, TRAM1, NR2C1, RHOD, LRRC2,
FGFR4, KATNA1, NT5C, HSPBAP1, GBF1, TUSC2, LRSAM1, FBN2, ZNF320, INTS3, TGFBR1, SH3RF1, CAMK1D, PPP2R3A, EMC4, FBXL12, PRKAB1, LINC02983, COMMD4, GCA, TYW3, TEX264, NDUFV1, APH1B, MTMR14,
CBFB, CLDN10, SUCLG1, SHISAL2B, RIMOC1, TMEM250, TMEM268, EMSY, H2AX, MINDY3, KIFBP, GDF11, PPIL3, PRKCZ, CAMK4, ELF1, PCOLCE2, NVL, NETO1, SPINK5, TMEM248, LIMA1, CPPED1, MYCBP, CCZ1,
DDX19B, REXO1, IFT22, CDC7, ZDHHC16, C16orf95, PMPCB, IL17RC, ACOX1, RBSN, SLC7A2, MAP1S, NFKBIB, TWSG1, IP6K2, NGDN, MSTO1, SKP2, NSUN5, MBOAT7, FHAD1, LRRC40, TAF1, KIAA1549, HS6ST1,
MCTP1, SYT2, PWP2, ZFP91, THOP1, KCTD10, AGPS, HEATR5B, GPC6, ERCC1, GRWD1, ZFPM1, PHYH, PLA2R1, PCNT, RGS6, AHDC1, IPMK, FBXO46, ARMC10, SAV1, PAGR1, VPS35, RAD54L2, USP6NL,
MRPS17, IMPDH2, KIF1B, MDK, GRIK2, ANAPC15, ACLY, TOP2B, KALRN, TANC2, ECH1, IPO8, SIL1, RNF130, PPP6C, SFT2D1, ARHGAP17, GRK3, UBXN7, RESF1, SGO1, NAA35, GTF2E1, TSR2, CD320,
TMEM42, PANK1, HPS5, CDCA3, SLC38A9, GINS4, TTC3, BAHD1, TBC1D4, DAXX, SEC31A, OGFRL1, LIG3, PLEKHJ1, RUFY3, GLB1, C5orf15, IFT52, LIN52, CSNK2B, AUH, MAZ, RSL1D1, TLE5, ZNF613,
NDUFAF3, SETD3, ACTR3B, HACL1, PCED1B, YJU2B, MTRES1, EFTUD2, POGK, LAMP1, RBIS, RCC1, RBM12B, NUP58, NSMCE3, ZFYVE16, RNASEH2B, NSMCE1, SYDE2, DEDD, RSRP1, EIF2B5, OLFML3, IGFBPL1, TRIM59,
BCL10, NIPA1, CHRAC1, RMND5A, SMDT1, POU6F2, VPS72, FGFR1OP2, SIKE1, FAHD1, PRKD2, DYM, BEX3, FHIP1A, KLHDC4, GPR160, EGLN3, ARG2, TRIOBP, UBE2J2, CREM, RPF2, INTU, ELK1, METTL23,
ACSL4, DIP2A, STT3A, SDHD, ZCCHC14, RBBP6, SMIM19
